Set: CPC017 NPC 24H-l-701,252-10.0
Species: Homo sapiens
Database: Enrichr library LINCS L1000 Chem Pert
Set type: genes differentially expressed after treatment with a drug or compound
Resource: https://clue.io/

Up-regulated or higher (112):
WNT7A, WIPF2, ARHGAP11A, FAM234B, ADA, ANXA2P2, PDE4DIP, KLHL22, TNFRSF25, BTN3A3, BCL6, PROS1, MAP2K2, CCR3, PAN2, CACNB1, NOC2L, SLC66A2, BNC2, CCL18, APMAP, CHCHD7, DPY19L4, ATXN7L1, ANXA2P1,
KCTD12, CANT1, ATP5PD, ALG12, PIK3C3, C6orf62, CCDC85B, CD81, CLN3, CTDSP1, NFX1, CCL5, NBR1, RENBP, ANKRD12, RASGRF1, ERBIN, BYSL, ARID4A, UBE2L6, XK, EDA, HTT, GTF2A2, ABCA4,
CEP97, EHMT1, TENT4A, GCAT, DCTN5, NR1H2, IFNA2, CASP10, GRK4, CGGBP1, FAM174B, REEP4, TSKU, BRAP, HTR1B, ELOC, GFAP, RPAP1, ATP6V1E1, DPYSL4, AIF1, MTMR7, ERAP1, ASMT, POLD4,
ASGR2, LOC100170939, NRTN, WSB2, EP300, ULK2, ZWILCH, GNG5, KLHL23, GNL3L, ATG3, TGFB1, BEND5, BACE1, PRDX3, PYGO1, CEP135, VAT1, DNAJA2, CHUK, CAMSAP1, PDPK1, NCR3, GORASP2, ITGBL1,
B3GNT3, MRM1, DCT, GAPDH, APOOL, CENPQ, ARHGAP33, ADAMTS8, KIF17, CDC14B, APEH, CD40

Down-regulated or lower (60):
- ACO2 (aconitase 2)
- ADCY2 (adenylate cyclase 2)
- APOO (apolipoprotein O)
- ATG4A (autophagy related 4A cysteine peptidase)
- ATXN1 (ataxin 1)
- BDH2 (3-hydroxybutyrate dehydrogenase 2)
- BMP7 (bone morphogenetic protein 7)
- CAPRIN1 (cell cycle associated protein 1)
- CCR9 (C-C motif chemokine receptor 9)
- CD27 (CD27 molecule)
- CDKL3 (cyclin dependent kinase like 3)
- CEBPZ (CCAAT enhancer binding protein zeta)
- CNTN1 (contactin 1)
- CYLD (CYLD lysine 63 deubiquitinase)
- DBP (D-box binding PAR bZIP transcription factor)
- DDX10 (DEAD-box helicase 10)
- DKFZP434A062 (uncharacterized LOC26102)
- DPT (dermatopontin)
- DTNA (dystrobrevin alpha)
- DYNLT3 (dynein light chain Tctex-type 3)
- DYRK4 (dual specificity tyrosine phosphorylation regulated kinase 4)
- ECPAS (Ecm29 proteasome adaptor and scaffold)
- ENSA (endosulfine alpha)
- ERBB2 (erb-b2 receptor tyrosine kinase 2)
- FAM162A (family with sequence similarity 162 member A)
- FBN1 (fibrillin 1)
- FBXL6 (F-box and leucine rich repeat protein 6)
- FCER1G (Fc epsilon receptor Ig)
- FOXM1 (forkhead box M1)
- FRMPD4 (FERM and PDZ domain containing 4)
- GABRR2 (gamma-aminobutyric acid type A receptor subunit rho2)
- GAPVD1 (GTPase activating protein and VPS9 domains 1)
- GMFB (glia maturation factor beta)
- GTF3C2 (general transcription factor IIIC subunit 2)
- HAVCR1 (hepatitis A virus cellular receptor 1)
- HNF4A (hepatocyte nuclear factor 4 alpha)
- HNRNPA0 (heterogeneous nuclear ribonucleoprotein A0)
- HNRNPL (heterogeneous nuclear ribonucleoprotein L)
- ID4 (inhibitor of DNA binding 4)
- IDH2 (isocitrate dehydrogenase (NADP(+)) 2)
- IL6ST (interleukin 6 cytokine family signal transducer)
- KIAA0509
- KLF2 (KLF transcription factor 2)
- LINC00652 (long independently transcribed non-coding RNA 652)
- MAPKBP1 (mitogen-activated protein kinase binding protein 1)
- NALF2 (NALCN channel auxiliary factor 2)
- NRXN2 (neurexin 2)
- PLEKHH3 (pleckstrin homology, MyTH4 and FERM domain containing H3)
- POLR1HASP (POLR1H antisense, pseudogene)
- PPWD1 (peptidylprolyl isomerase domain and WD repeat containing 1)
- RADX (RPA1 related single stranded DNA binding protein, X-linked)
- RNMT (RNA guanine-7 methyltransferase)
- SPICE1 (spindle and centriole associated protein 1)
- TALDO1 (transaldolase 1)
- TANC2 (tetratricopeptide repeat, ankyrin repeat and coiled-coil containing 2)
- TM9SF1 (transmembrane 9 superfamily member 1)
- TMEM109 (transmembrane protein 109)
- VCL (vinculin)
- YIPF1 (Yip1 domain family member 1)
- ZCCHC24 (zinc finger CCHC-type containing 24)
